# Analysis Transcriptomes Piwi-Deficient Ipscs GSE54619 1

Organism: Mus musculus
Source: Enrichr library RNAseq Automatic GEO Signatures Mouse
Set type: genes differentially expressed between conditions of a GEO RNA-seq study

Up-regulated or higher (250):
Adam8, Gm10243, Gap43, Glo1-ps, Col6a3, Efemp1, Foxa2, Serpina3h, Klk8, Angptl2, Ctxnd1, Lrrc74b, Dhrs9, Gm42715, Phldb1, Itpa, Cnr1, Sgcd, Glipr1, RP23-179K7.3, Cdkn1a, Slc14a1, Dpt, Rps3a3, Flrt2,
Pdgfra, Uck2, Atpsckmt, Wnt2, Gm4353, Gbp2, Cd93, Zfp160, Rpl35a-ps3, Plec, Cd300c2, Cxcr6, Cdh13, Vcan, Zc3h4, Tsku, Csf1r, Ly6a, Vcp-rs, Eml1, Grhl2, Lyz2, Uty, Rgs17, Lilrb4b,
T, Rrp8, Rps19-ps6, Mras, Dmtn, Fhl2, Wnt4, Clec4n, Psmb8, C5ar1, Itm2b, Fgf5, Gm15772, RP24-78F23.1, Arhgef28, Rps18-ps3, Inhbb, Irx1, Enox1, Efna4, Polr1g, Pkd1l2, Ly6c1, Vwa2, Gm8615,
Acvrl1, Apc2, Gm4540, C1qa, Eif5b, Lrrc17, Sec61bl, Serpina3i, Trir, Hmgn2, Abca8b, Gdf10, Emp1, Nnat, Emx2, Tgfbi, Arhgap35, Mpeg1, Gm13394, Timm10, Lama1, Rpl35a-ps4, Rbm15b, Fat1, Oaf,
Dkk2, Ccdc8, Gpnmb, Ftl1-ps1, Psg16, Rgs1, Eif1b, Gxylt2, Sox4, Trh, Rpl3-ps1, Matn2, Map2, S100a10, Rpl35a-ps6, Alx4, Tyrobp, Serpina3f, Nlrc5, Mmp1a, Gria3, Klhdc8a, Lrrk1, Plxnb1, C1qc,
Gm7901, Igsf10, Cav1, Sema6a, Cox7c-ps1, Slc2a4rg-ps, Rgma, Tbx15, Unc13c, Cdca7l, Dusp15, Ddx3y, Fas, Mepce, Endod1, Tmem200a, Aopep, Plek, Epb41l3, Rps3a2, Osbpl5, Zfp608, Rbm45, Ppid, Krabd3,
Calcr, Pcdh18, Msx1, Dchs1, Man1a, Lgals3, Zfta, Gm8242, Mettl1, Dlk1, Rbmxl1, Gemin4, S1pr3, Zfp365, Socs5, Ndst3, Lilrb4a, Fastkd5, AC152063.15, Lbh, Ak1, Zfp623, Ctnna2, Il18rap, Tlr13,
Fgf8, Cd34, Ptprc, Ttn, Otx2, Ctso, Irak3, Tpm3-rs7, Rpl34-ps1, Ms4a7, Nptx1, Tpbg, Gm3375, Prelp, Slc5a7, Gm10108, Adgre1, Cnpy2, Kctd12, Btc, Fcrl2, Evc2, BC022687, Osr1, Zfp213,
Gm4875, Fam78b, Crabp1, Rab25, Rpl22-ps1, Perp, Ms4a6c, Gm9949, Ccn3, Trim21, Tnn, Tor3a, Serpine2, Rpl35a-ps2, Tsn, Ift70a1, Zfp459, Clec14a, Il11ra3, Ahnak, Rps2-ps13, Sprr2a2, Rgs2, Prdm1, Cldn1,
Eif2s3y, Gm10263, Col11a2, C3ar1, Gpm6b, Cer1, Ercc1, Exoc8, Vrtn, Rps24-ps3, Grem2, Mpzl2, Alcam, Rps18-ps6, Abca1, Robo1, Agtr2, Lingo2, Esrp2, Itga2, Snx9, C1qb, Adra2a, Tnmd, Clic1

Down-regulated or lower (250):
Tbx4, RP23-145I16.3, Ccdc66, Arnt, Cnga3, Lrrc75a, Flcn, Obox4-ps12, Magea9, Usp11, Phospho1, Thnsl2, Ccdc158, Ovgp1, Fam117a, Sema4d, Slc38a8, Pacsin1, Acot11, Tspan9, Rnf38, Gm5989, Cat, Cd74, Gm7565,
Lrrc75b, Nacad, RP24-96C7.7, Gpi-ps, Abca3, Tmem92, Peli3, Tvp23b, Tmem217b, Rcan3, Nmnat2, Tut4, BC080695, Gm9785, Acss2, Camk1, Gm10476, Vsx2, Tmem184b, Atp6v0a1, Aatk, BC022960, Ghdc, Fgd6, Col10a1,
Zbtb34, Lbp, Sil1, Snta1, Ccdc18, Grn, Brd4, Gm12346, Slc43a1, Slc4a9, Xpr1, Zfp36l3, Stra8, Ttll6, Cryaa, Gm5869, Hmgn5, Gm7367, Camk2n1, Hand1, Zc3h6, Man2a1, Hsd3b7, Casr, Ero1b,
Lipe, 3110053B16Rik, 1500009L16Rik, Mmp9, Gpr157, Skap2, Akap8l, Fmo2, Dmrt1, Gm5884, Mmp13, Nrn1, Atxn2, D630045J12Rik, Gm12435, Usp45, Ttyh2, Itga3, Tm7sf3, Acsf2, Stom, Setd7, Ahcyl2, Dusp18, Gm4782,
Fth1, Ksr1, Tnfrsf13c, Sesn1, Sap130, Ncmap, R3hdm2, Gck, Adgre5, Ccdc170, Pla2g10, Ogdh, Parm1, Mreg, Gm5977, Phactr4, C1qtnf6, Gm10052, Msi2, Kdm7a, Dag1, Prss50, Smok4a, Adh1, Hsp25-ps1,
Rad51c, Lars2, Gm13456, Tmprss6, Herpud2, Dpf3, Ranbp9, Ccm2, Scara5, Acp5, Fam234a, Babam2, Atp1b2, Atad2b, Or10ad1, Mgp, Nol4l, Spag5, Usp3, Scpep1, Dll1, Gm13106, Hoxa1, Alpl, Slc25a20,
Slc4a7, Med15, Kcnh1, Baz1a, Npc1, Zfpm1, Dhx32, Klhdc9, Aqp11, Eif4e1b, Plet1, Spon2, Ccnk, Map3k13, Cfap161, Mrnip, Wdtc1, Ehbp1, Mall, Kdm4dl, Snhg11, Smap2, Gm13040, Tcstv2c, Aqp3,
Zbtb16, Wbp2, Per1, Catsperg1, BB287469, Osbpl8, Add1, Gm5543, Spata31f3, Itga11, Pecam1, Gm12790, Arl4d, Ipp, Rhbdf2, Pramel11, Ccdc171, Asb8, Heg1, Eif1ad8, Gm11847, Add3, Mtmr3, Prr11, Iqgap3,
Inpp5d, Rnf26rt, Cand2, Ssc4d, Best1, Tcf24, Llgl2, Cd300e, Tmem131, Gm4617, 1700013H16Rik, Pet117, Gm6189, Nr6a1, Myo18b, Esx1, Micall2, Tex2, Gm38999, Wfs1, Gm11543, Ccdc57, Ggt6, Calr4, Pramel24,
Siae, Bglap3, Naa11, Fbxw10, Des, Gaa, Eif1ad7, Grip2, Ablim3, Adissp, Rec8, Ggt1, Flot2, Ccdc88b, Fbxl4, Pramel16, Tmem94, Snurf, Rac2, Gm7729, Trpv4, Parp4, Rhd, Plcg2, Vsir

Study: GSE54619
